quinpirole
Homo sapiens, DSigDB

Evidence: expression signature from Connectivity Map microarrays

Down in HL60 cells (244):
ABCE1, ABCF2, ACACA, ACSL5, ADAMTS1, ADRB2, AIMP2, AKAP1, ALDH18A1, ALDH5A1, ANXA8, ANXA8L1, ARRB1, ATF5, BAHCC1, BATF3, BCCIP, BCL11A, BCL2, BCS1L, BOP1, BRIX1, BYSL, CA2, CAD,
CARD9, CBFA2T3, CBS, CCDC85B, CCDC86, CCL2, CCL3, CCL3L1, CCL3L3, CCL4, CCNA1, CCND2, CD302, CD69, CDC42EP3, CHAC1, CHST12, CLEC11A, CLTCL1, CLUH, COA4, CTPS1, CTSG, DDX10, DDX21,
DESI1, DHODH, DIMT1, DKC1, DLX2, DNAAF5, DPH2, EEF1E1, EIF2B3, EIF3B, EIF4E, EIF4EBP1, EIF5B, ELOVL6, EMG1, EMP1, ENTPD1-AS1, ERLIN1, EXOSC2, EXOSC4, EXOSC5, EXOSC7, FAM216A, FAR2, FARSA,
FASN, FBXO41, FCGR1A, FCGR1BP, FCGR1CP, FKBP4, FLT3, FUT4, GART, GATA2, GNL3, GPD1L, GRB10, GSPT1, HCAR3, HDAC9, HDHD5, HEATR1, HGF, HIP1, HK2, HOPX, ICAM2, IDH3A, IFRD2,
INHBE, IRF8, ITGAL, KBTBD11, KCNA3, KCNN2, KIAA0485, KIAA0930, KIF21B, KNOP1, LARP1, LETM1, LOC101060521, LRP8, LY75, LY75-CD302, MAK16, MAN1C1, MAPK12, MARS1, MDN1, METTL1, MFNG, MIR1292, MIR3658,
MIR664B, MLST8, MRPL12, MRPL4, MRTO4, MSTO1, MSTO2P, MYB, MYBBP1A, MYC, NAT10, NDUFAF4, NIP7, NOC3L, NOL6, NOLC1, NOP16, NOP2, NOP56, NREP, NUFIP1, OSBPL1A, PAICS, PALM2AKAP2, PCK2,
PDCD11, PDSS1, PES1, PFAS, PFDN2, PFKM, PLXNA1, PNO1, POLR1C, POLR3E, PPAT, PRDM13, PRTN3, PSAT1, PSPH, PSTPIP2, PTGER4, PUM3, PUS1, PUS7, PWP2, RABEPK, RASGRP2, RBFA, RCL1,
REXO2, RIOX2, RLIG1, RNF44, RPIA, RPP40, RRP1, RRP12, RRP15, RRP1B, RRP7A, RRP9, RRS1, RUVBL1, SCAMP1, SCARB1, SEH1L, SIGMAR1, SLC16A1, SLC19A1, SLC1A5, SLC29A1, SLC29A2, SLC39A14, SLC43A1,
SLC7A1, SNORA56, SNORD110, SNORD19B, SNORD57, SNORD86, SRM, SRSF7, STC2, SUPV3L1, SYNCRIP, TAF4B, TARBP1, TBC1D30, TCOF1, TERT, TIMM13, TMA16, TNF, TOMM40, TRHDE, TRIM13, TRIM14, TSEN2, TSR1,
TTC27, TTLL12, TWNK, UBE2J1, UBIAD1, UCK2, UNG, UPB1, URB2, URI1, UTP20, WDR12, WDR3, WDR43, WDR74, WT1, XBP1, ZNF593, ZNF692

Up in HL60 cells (245):
PDE3B, PECAM1, ELL2, COL4A2, RGPD5, H2BC8, AMY2A, AMY2B, PIK3R2, TNFRSF21, GALC, RGPD3, H3C7, MIR124-1, CCL22, TNFAIP6, AXL, LIMS1, BPGM, IL24, RGPD4, KCTD20, POR, SLC26A2, RGS16,
GNA13, IL10RA, DOCK4, HGSNAT, H3C8, PILRA, ANXA2P2, RBM47, FUCA1, RAB8B, KYNU, CLEC2D, SMOX, H4C9, TPST1, VCAN, FOXO1, CPNE3, H3C2, H2BC5, H2BC9, ARHGEF3, FLRT2, TKTL1, CYTH1,
HMGB3, PPP1R16B, H4C12, LOC100506718, CENPE, TSC22D1, RUBCN, INHBA, H3C10, PTPN22, PLEKHA5, DUSP1, SIPA1L1, KIF20A, RAB31, H4C15, SEL1L3, FTH1, GAB2, PRL, OLR1, SGK1, SMPDL3A, QDPR, H2BC12L,
H3C3, H4C5, ALAD, GAS7, SAMSN1, CHST2, MEGF9, GABARAPL3, NQO2, H3C11, ACTG1P4, LOC100996761, H3C6, KLHL24, HPSE, NCALD, TFPI, CPD, FES, H3C12, PRKAG2, GLIPR1, WIPI1, CCNG2, CCL20,
ACOT9, PDE4B, H4C13, AKAP13, PLCB1, AREG, SPOCK1, THEMIS2, CLDND1, CDC25C, THBS1, TUBB2A, CREM, CD55, H4C14, PLSCR1, SERPINB1, ASAH1, DSE, H4C2, MX2, LOC100996724, ISG20, AFF1, ITGAV,
PPFIBP1, MGRN1, ENTPD1, BIN1, CCDC69, SDC2, IL4R, CFLAR, H4C8, H3C1, RIN3, CD58, H4C16, HMGB3P1, ARHGEF40, H4C3, CBLB, TIMP1, SERPINI1, GRAMD1B, DNAH17, MANBA, NR4A3, BEX1, SLC31A2,
IGFLR1, PDE4D, H2BC10, IER3, MICAL2, MIR124-1HG, FAM13A, GNG7, CTSB, FPR1, YPEL5, SPTAN1, SSH1, ATP1B3, MCTP2, GK, IFI30, SH2D2A, CSGALNACT1, RGPD6, CD86, H4C4, PNOC, AMY1C, H2BC7,
IL1RN, H4C11, DNAJB12, NT5E, PACSIN2, GTSE1, LPP, GEM, AMZ2, APOLD1, GK3, HOMER1, AMY1A, H4C1, CASP9, PTGS1, LPXN, FADS3, MAP2K6, SLA, SKIL, H4C6, PRKAR1A, CTNNA1, AVPI1,
BMP6, ABCA1, RGPD8, MEF2C, AMY1B, H2BC4, GABARAPL1, H3C4, STAT4, RASAL1, GPR183, NINJ1, H2BC6, SAT1, SH3TC1, CD38, ID3, PLA2G7, ANKRD10, TPM4, MAFB, EPB41L3, PHLDA1, ADARB1, IL11,
ANXA2, ADD3, CHN2, IFNGR1, DUSP4, FTH1P5, NR4A2, ARL4C, GPR65, TLR4, HLA-DRA, IL1B, H2AC7, SLC16A10, PDE4DIP, SH3BP5, GNG11, CTSK, MTUS1, BTG1

Up in MCF7 cells (2):
- TGFB2 (transforming growth factor beta 2)
- PPFIA3 (PPFI scaffold protein A3)
